Gene set: BRD-K64642496_-666_HCC515_24.0_h_40.0_um
Species: Homo sapiens
Database: Harmonizome dataset LINCS L1000 CMAP Signatures of Differentially Expressed Genes for Small Molecules
Set type: small molecule perturbation
Association: gene-small molecule associations by differential expression of gene following small molecule perturbation
Measurement: gene expression by L1000 assay

Increased expression (58):
AARS1, AP2B1, ARHGEF2, ASNS, ATF3, ATF4, C6orf62, CARS1, CAST, CBS, CD52, CD55, CEBPG, CFD, CLU, CYTL1, DDIT3, DNAJB9, GARS1, GNAS, H2AC6, HERPUD1, HMOX1, IARS1, ICAM1,
IFRD1, ISG20, JUN, LARP6, MAP1LC3B, MARS1, MKNK2, NUPR1, PCK2, PEG3, PSAT1, PYCR1, RELB, RGS5, SARS1, SAT1, SH3BGR, SLC7A11, STC2, TARS1, TPP1, TRIB3, TSC22D3, TXNIP, UCHL1,
VAT1, VEGFA, WARS1, WDR45, WIPI1, XBP1, XPOT, ZSCAN18

Decreased expression (183):
H2AX, CDT1, ACYP1, NASP, MMP12, 1060P11.3, CCNE2, TMEM97, ANP32E, H2AZ1, ICMT, DNAJC9, PBK, BARD1, CDKN2C, VRK1, TMPO, CDCA4, TRAPPC3, CENPF, PDE4B, NEIL3, KIFC1, TNFSF10, TACC3,
DLGAP5, HELLS, NCAPG, CDKN3, GAS1, RFC2, HMMR, BUB1, HADH, CDCA3, RFC3, CDK2, CDCA8, TIMELESS, KIF20A, DBF4, CENPA, TUBG1, DCK, MCM10, RMI1, GTSE1, NCAPH, PLAGL1, DNA2,
IMPA2, COL4A1, MCM6, RACGAP1, CCNF, TFRC, FANCG, DHFR, CDK1, MSMB, TPX2, RANBP1, GINS1, GMNN, RAD54B, TROAP, STIL, TRIP13, KIF14, IDH2, PTTG1, ASF1B, NEMP1, NCAPD3, LMNB1,
EZH2, POLA2, AURKB, UBE2S, CDC6, KIF4A, POLA1, MCM2, KIF11, ZWINT, POLE2, MKI67, PRPS2, SMC2, NUP107, FOXM1, EXO1, PRIM1, ERCC6L, FASN, BLM, KIF2C, POLQ, CCNE1, PCNA,
SUV39H1, NUP85, E2F8, CEP55, PLK1, RNASEH2A, RAD51, PCLAF, NCAPG2, DDX11, BRCA1, HMGB2, IGFBP7, TOP2A, DTL, SLC4A4, KPNA2, SMC4, SPAG5, PRC1, RAD54L, UBR7, SPDL1, AURKA, CENPN,
ATAD2, CENPU, KIF23, MCM5, CDC45, CSRP2, STRA13, CASP8AP2, SKP2, RFC4, SPC25, NEK2, POLD1, FANCI, CENPE, FBXO5, TTK, H2AZ2, FAM111A, STMN1, RRM1, TK1, KIF18B, MAD2L1, CCNA2,
MCM3, MELK, RRM2, KIF15, NDC80, MCM7, HJURP, PLK4, RAD51AP1, DUT, NUSAP1, MYBL1, DSCC1, TYMS, GINS2, FEN1, CHAF1A, BIRC5, CDC7, RFC5, MCM4, DNMT1, MYBL2, ESPL1, LIG1,
CENPM, MSH2, SHCBP1, ALDH1A2, RPS4Y1, GINS3, ASPM, MCAM
